Gene list: Hox seven contribute aspects progression, PMC6520925 (Table1)
Species: Homo sapiens
Database: Enrichr library Table Mining of CRISPR Studies
Study: PMC6520925
Set type: hits from tables of published CRISPR screens

Genes (10):
- HOXC9 (homeobox C9)
- HOXB8 (homeobox B8)
- HOXB3 (homeobox B3)
- HOXC8 (homeobox C8)
- HOXD3 (homeobox D3)
- HOXC6 (homeobox C6)
- HOXA9 (homeobox A9)
- HOXB9 (homeobox B9)
- HOXA10 (homeobox A10)
- HOTAIR (HOX transcript antisense RNA)
